Organism: Homo sapiens
Source: CM4AI KOLF21J CRISPRi Gene Perturbation Atlas, Harmonizome

Up-regulated genes (230):
NNMT, THPO, OR6B1, CORO6, SP8, ERAP2, ABCC12, MMP12, ZIC3, PRKAB1, VSTM1, TENM3, GPR35, FRK, CATSPER3, SLC26A1, TMEM273, PRMT8, LRRD1, BIN2, C9orf152, MYH13, H2BW2, CATSPERZ, CHMP4A,
H2BC3, ADGRD1, CHRNA6, GJA3, CLEC14A, DEFB134, EDN2, SPP2, LPO, FRMD4B, SCNN1G, EXOC3L4, SLC46A2, LONRF2, RHPN1, ERP44, DNAJB13, CEP128, PTH1R, MFNG, C2orf78, SULT1E1, UCN, MINDY4B, NTNG1,
CYP2C8, CPB1, SGSM1, CLCN3, OR10H1, IGIP, KCNK13, PDZD9, ZC2HC1B, LEKR1, MYOT, ERICH4, SYS1, COMP, IL37, ZIC2, FAM228A, PLB1, ASIC3, PIGB, C6orf58, PTGER4, MAGIX, IER5L, GJC2,
STRN4, TAC1, APOL3, GLT1D1, OR7C1, SLFN12L, SLFN5, THAP5, GAB3, GUSB, LTF, MEIS1, F7, HPR, ASAH2, LOXHD1, RAB44, MTNR1A, MROH5, BSX, A1CF, AWAT1, TNFSF9, CMKLR1, ASB9,
C2CD4B, ZNF132, ADRA1A, POTEI, GLOD5, BCL2L15, HSPB6, SOSTDC1, CD300LG, PBOV1, SLC22A25, FGFBP1, ZNF536, LAPTM5, RAD51AP2, ATG7, CYS1, GRIN1, TMEM88, RNF39, GJB5, LRG1, S100A14, TBX18, PRDM6,
DRC1, AVP, OR52E5, NPIPB15, CD2, RASSF9, CACNG3, KCNE1, UNC5C, SPATA31G1, BFSP2, ANKS4B, GAS7, C19orf67, THEM4, TBATA, VNN2, GUCY2F, ERVV-2, C11orf91, RFC5, WDR87, GNG13, ART1, TRIM55,
SLC25A34, GDF7, C4BPA, PRSS33, MRC1, OR5K3, PF4V1, LRPAP1, CEACAM8, CYP3A43, USP26, MAS1, DAW1, RAPSN, SLFNL1, MYH7B, HBZ, OR13C3, IL27, CLEC12A, KLF4, ANO6, RSPH1, KHDC1, MYF6,
NRN1L, EPX, CLDN34, DEFB135, SSTR5, MUSTN1, CHRFAM7A, PRAP1, SLFN14, OR5B2, ALDOC, SPMIP9, GSX2, EIF6, LHX2, ANXA2R, CAMTA2, HEY1, P2RX1, CNGB3, UFL1, RAPGEFL1, NRP2, LRRC24, SPACA9,
SP7, RHO, LRRC71, PRRX1, DMRT3, ENTHD1, TADA2A, LCN10, GGTA1, EEF1A1, LMOD1, PEAK3, GNA15, RAG2, BTBD19, COL19A1, DENND2D, RERGL, STRADA, NXPH4, ARMCX5-GPRASP2, ASB14, MOGAT3, ALDH8A1, NOTCH2NLB,
C5orf46, CXCR5, ZNF484, H4C6, RHCE

Silenced gene: TIMP4
